# CHD9

Organism: Homo sapiens
Source: CM4AI KOLF21J CRISPRi Gene Perturbation Atlas, Harmonizome

Up-regulated genes (238):
NPIPB8, POLD1, TRAPPC12, DHRS9, LTO1, MEIOSIN, CXorf65, TRPM5, TPTE2, SLX1A, HBEGF, SPACA4, GLOD5, PSMC4, OR3A1, TAS2R42, SPTBN5, PSPC1, PIH1D2, S100B, PTPN12, UBXN10, PHF12, MYL2, SYTL2,
MRLN, GJA4, TBC1D3L, TREX2, TOMM20, CCR9, ATP5MGL, SERPIND1, HDAC1, VIM, CDK9, NUTM2B, TMEM132D, MMP20, OTOGL, PNLIPRP3, SACK1F, NWD2, CSNK2A2IP, TEX52, DBNL, MUC15, LAMB3, ZNF440, PPP1R3A,
TSPAN19, SYT15, PTGS2, CLEC6A, PABPC1L2B, PDZRN4, IARS2, JSRP1, XPO4, MMP19, ZNF408, OCSTAMP, MAS1, CALHM1, ARID5A, ST18, BHMT2, RTL5, METTL1, TMC8, KMT2C, PRDM5, ZNF711, GLYATL1B, BTNL8,
LOC124902694, GAD1, LY6K, CHEK1, PRELP, TEX44, PDIA2, AFF4, GPR85, KBTBD13, LTF, DYNC2I2, SLC26A4, TRIML1, LYRM4, ITPKA, RFPL3, EFCAB3, FUT6, KLK5, PPEF2, OR52N5, ALG10B, STAP1, RALGDS,
ZAP70, SLC25A32, PRDM7, MEP1B, NR2F2, ICAM2, NT5C1A, INHBC, TRUB1, SERPINB6, PLA2G4B, FBXO39, SPATA31C2, TCEA3, CXorf58, THBD, SIK3, HAO1, RAB44, STPG3, CHAD, SH2D6, ANXA2R, AP1G2, NOTUM,
LY6G6D, TRAPPC14, HPGDS, MYBPHL, PCDHB10, TCIM, RHBDL1, EIF2S3B, AIPL1, SLC10A6, PPBP, EPOP, NDRG3, OR10G3, PKD2L1, RAX, ARR3, OPN5, IFT70B, FUT3, B3GNT8, C2CD4B, CFAP54, TMEM51, BCOR,
HEPACAM, OLIG3, PALB2, SCRG1, SLC34A1, ACADL, RIMBP2, PMCH, COQ7, COX7B2, TEDC1, TKTL1, SLC25A45, TPTE, CD27, TAS2R10, FAM131C, NAALADL1, XKR3, RGPD5, LAMP3, TFAP2A, BBS5, PGC, RPUSD2,
PITX3, CTSS, CERS2, LRRC46, CXCL13, CCDC18, FFAR4, UBB, ALDH3A1, LEF1, IL5, RAB40B, CYP4A22, CSNK1A1, LHX5, SERPINA10, TMEM88, A3GALT2, NEO1, PCCA, OR9Q1, PGM5, CAMK2B, SHOX, FNDC8,
GNG8, SAA1, TREH, TMEM71, CEACAM20, C7orf57, AFF2, SLC22A25, LRRC25, FZD4, GJC2, FBXO41, AVPR1B, DYNAP, STING1, SCRT2, PCDHB11, UBE2D4, GPR162, CEP120, SPMIP3, TICAM1, TLR1, NR4A3, GJB4,
FKBP15, ZNF503, SYNE3, SGPP2, SLC39A8, POU2AF2, CXCR5, OR2B11, DMAC2, SLC6A20, ASB15, GMFG, FAM81B
